# CRCGN009_HEPG2_24H:F11

Organism: Homo sapiens
Source: Harmonizome dataset Carcinogenome Chemical Perturbation Carcinogenicity Signatures
Set type: small molecule perturbation
Association: gene-small molecule perturbation associations by differential expression of gene following small molecule perturbation
Measurement: gene expression by L1000 assay

DMSO perturbation at 24 h in HEPG2 (Carcinogenome)

Increased expression (22):
P4HTM, E2F2, MOK, ABCC5, EPHB2, INPP4B, PPARG, STIMATE, LCN2, ICAM1, TATDN2, DYNLT3, DYRK3, SLC35A3, GPER1, CHN1, CHEK2, CLPX, PFKL, PPP2R5E, CYP2J2, PID1

Decreased expression (28):
- IARS2 (isoleucyl-tRNA synthetase 2, mitochondrial)
- LDHD (lactate dehydrogenase D)
- TRIB3 (tribbles pseudokinase 3)
- PRPF4 (pre-mRNA splicing tri-snRNP complex factor PRPF4)
- ST6GALNAC2 (ST6 N-acetylgalactosaminide alpha-2,6-sialyltransferase 2)
- DHRS7 (dehydrogenase/reductase 7)
- PCNA (proliferating cell nuclear antigen)
- CNDP2 (carnosine dipeptidase 2)
- CDC25B (cell division cycle 25B)
- EGF (epidermal growth factor)
- HMG20B (high mobility group 20B)
- LSM5 (LSM5 homolog, U6 small nuclear RNA and mRNA degradation associated)
- PEG10 (paternally expressed 10)
- NISCH (nischarin)
- ITGB1BP1 (integrin subunit beta 1 binding protein 1)
- SLC7A5 (solute carrier family 7 member 5)
- FIS1 (fission, mitochondrial 1)
- PKIG (cAMP-dependent protein kinase inhibitor gamma)
- CASP7 (caspase 7)
- TARBP1 (tRNA guanosine 2 -O-methyltransferase TARBP1)
- TLCD3A (TLC domain containing 3A)
- TLR4 (toll like receptor 4)
- C2CD5 (C2 calcium dependent domain containing 5)
- FBXL12 (F-box and leucine rich repeat protein 12)
- KRT14 (keratin 14)
- IDH1 (isocitrate dehydrogenase (NADP(+)) 1)
- CHMP4B (charged multivesicular body protein 4B)
- CDKN2AIP (CDKN2A interacting protein)
